Set: Interstrand Crosslinking Step 3: Interstrand Crosslink Unhooking CHDI110
Species: Homo sapiens
Database: Enrichr library HDSigDB Human 2021
Set type: gene signatures collected for Huntington's disease research
Resource: https://www.hdinhd.org/

Genes (34):
- CCNH (cyclin H)
- CDK7 (cyclin dependent kinase 7)
- CREBBP (CREB binding lysine acetyltransferase)
- DCLRE1B (DNA cross-link repair 1B)
- EME1 (essential meiotic structure-specific endonuclease 1)
- EP300 (EP300 lysine acetyltransferase)
- ERCC1 (ERCC excision repair 1, endonuclease non-catalytic subunit)
- ERCC2 (ERCC excision repair 2, TFIIH core complex helicase subunit)
- ERCC3 (ERCC excision repair 3, TFIIH core complex helicase subunit)
- ERCC4 (ERCC excision repair 4, endonuclease catalytic subunit)
- ERCC5 (ERCC excision repair 5, endonuclease)
- EXO1 (exonuclease 1)
- FAN1 (FANCD2 and FANCI associated nuclease 1)
- GTF2H1 (general transcription factor IIH subunit 1)
- GTF2H2 (general transcription factor IIH subunit 2)
- GTF2H2C (GTF2H2 family member C)
- GTF2H2C_2 (GTF2H2 family member C, copy 2)
- GTF2H3 (general transcription factor IIH subunit 3)
- GTF2H4 (general transcription factor IIH subunit 4)
- GTF2H5 (general transcription factor IIH subunit 5)
- HMGB1 (high mobility group box 1)
- MNAT1 (MNAT1 component of CDK activating kinase)
- MUS81 (MUS81 structure-specific endonuclease subunit)
- PCNA (proliferating cell nuclear antigen)
- RPA1 (replication protein A1)
- RPA2 (replication protein A2)
- RPA3 (replication protein A3)
- SLX1A (structure-specific endonuclease subunit SLX1A)
- SLX1B (structure-specific endonuclease subunit SLX1B)
- SLX4 (SLX4 structure-specific endonuclease subunit)
- TCEA1 (transcription elongation factor A1)
- TCEA2 (transcription elongation factor A2)
- XPA (XPA, DNA damage recognition and repair factor)
- XPC (XPC complex subunit, DNA damage recognition and repair factor)
